multiple sclerosis DOID-2377 human GSE26484 sample 742
Homo sapiens, Enrichr library Disease Perturbations from GEO

Study: GSE26484
Set type: genes differentially expressed in disease samples or models against controls
Resource: http://www.ncbi.nlm.nih.gov/geo/

Up-regulated or higher (271):
ACSL1 ADGRE5 ADM AKAP19 ALDOA AMPD2 ANKRD36B ANXA11 ANXA3 APBB1IP AQP9 ARHGAP45 ARHGAP9 ARPC1B BASP1 BCL2A1 BCL6 BEX3 BIN2 BTG2 BTN3A2 C5AR1 CA2 CANT1 CAP1
CAT CAVIN2 CBX4 CCDC152 CCL5 CCNI CCR1 CCR3 CD14 CD55 CDC42SE1 CDIPT CDK2AP1 CEBPB CEBPD CFL1 CHST15 CHURC1 CLC COTL1 CRISPLD2 CSF2RB CSF3R CSK CSTA
CTDSP2 CTSA CTSS CXCL8 CXCR1 CXCR2 CXCR4 CYP4F3 DCAF6 DDX11L2 DEDD2 DEFA3 DENND10P1 DOK3 DUSP1 DYSF EEF2 EGR1 EGR2 ELOVL7 ERO1A F13A1 FAM53C FCGR2A FGD3
FGL2 FGR FKBP5 FOLR3 FOS FPR1 FTH1 FTH1P5 FTL G0S2 GABARAP GLT1D1 GLUL GNAS GNG10 GNG11 GNG5 GPAT3 GRB2 H2AC6 H2BC12 H2BC21 H3C10 H3P6 HACD4
HBA1 HBB HCK HCLS1 HLA-B HLA-C HLA-E HLA-G HLX ICAM3 ID2 IER3 IFITM2 IFITM3 IGSF6 IL17RA IQGAP1 IRF2BPL ITGB2-AS1 ITM2B JCHAIN KCNJ2 KLF2 LAMP1 LAPTM5
LBR LILRA6 LILRB2 LILRB3 LIMS1 LINC01000 LINC01002 LOC100134445 LOC100505937 LOC100507025 LRG1 LTF MAL MALAT1 MAP3K7CL MAST3 MKNK2 MLKL MMD MMP9 MOB3A MSRB1 MT-ATP6 MT-CO1 MT-ND2
MT-ND4 MT-ND6 MYD88 MYO1F NACA4P NAMPT NCF1 NCF1C NCF2 NCK2 NIBAN1 NINJ1 NOTCH2NLA NPTN ODC1 OSBPL8 OVOS2P P2RY13 PABPC1 PABPC3 PCBP1 PDE4C PDLIM1 PF4 PGF
PGGHG PGRMC1 PIK3CD PIM3 PKD1P1 PLP2 PNRC1 PPBP PREX1 PRKAR2B PROK2 PRR11 PSAP PTEN PTGS1 PTGS2 PTPN6 PTPRO PTTG1IP PYGL QNG1 QPCT R3HDM4 RAB1B RAB31
RAC2 RASSF3 RESF1 RFLNB RGS18 RGS2 RHOG RNASE2 RNF11 RNF135 RPL10A RPL19 RPL21 RPL22 RPL27 RPL39 RPS11 RPS12 RPS13 RPS14P3 RPS17 RPS29 RPS8 S100A11 S100A8
S100A9 SAT1 SEC14L1 SELL SELPLG SERPINA1 SGK1 SIGLEC10 SLC25A44 SLC2A3 SLC40A1 SMAP2 SNN SORL1 SPARC SRSF5 TALDO1 TCF7 TCIRG1 TDP2 TIMP2 TLR2 TMA7 TMBIM1 TMSB10
TNFRSF1B TOB1 TOMM7 TRBV27 TRIB1 TSEN34 TUBA1A TUBA4A TUBB1 UBA52 UBB UBC UBN1 UCP2 VASP VCL VIM VSIR XPO6 ZFP36 ZNF721

Down-regulated or lower (329):
ACTB, ACTR3, ADAR, AMD1, AMIGO2, ANXA1, ANXA2, ARCN1, ARL6IP1, ARPC3, ARRDC3, ASNSD1, ATP5F1B, ATP5MG, ATP5MJ, ATP5MK, ATP6V1B2, BZW1, C21orf91, C2CD5, CAB39, CASP1, CBX1, CCT6A, CD164,
CD52, CD53, CD69, CDC123, CDC50A, CDK17, CDKN1B, CHMP5, CLEC2B, CLEC4A, CLIC1, CLK1, CMC1, CMPK2, CMTM6, CORO1A, COX7A2, COX7A2L, CPVL, CYAT1, DAD1, DCK, DDX21, DDX3X, DDX60,
DEK, DENND2D, DENND5A, DHRS9, DHX15, DNAJA1, DPM1, DTX3L, DYNLL1, DYNLT1, EEF1G, EFR3A, EIF2A, EIF3D, EIF3E, EIF3H, EIF3L, EIF4A2, EIF4A3, EPSTI1, ERH, ERP29, EVI2A, EVI2B, FAM8A1,
FAU, FCGR3A, FCN1, FGFBP2, FNTA, FPR2, FRAT2, GABARAPL2, GAPDH, GBP1, GBP2, GBP3, GBP5, GCA, GCH1, GDI2, GIMAP2, GIMAP4, GIMAP6, GIMAP7, GLRX, GNAI3, GNB4, GNLY, GOLGA8H,
GPR171, GPR18, GSAP, GZMA, GZMK, H3-3B, H4C3, HADHB, HCAR3, HEBP2, HERC5, HERPUD1, HLA-DMA, HLA-DPA1, HLA-DQA1, HLA-DRA, HLA-DRB1, HLA-DRB3, HLA-DRB4, HMGN1, HMGN3, HMGN4, HNRNPA1, HNRNPA2B1, HNRNPA3,
HNRNPK, HSP90AA1, HSPA1A, HSPA8, IER2, IFI16, IFI44, IFI44L, IFIT1, IFIT2, IFIT3, IFIT5, IGHG2, IGK, IGKC, IGLL3P, IGLV1-44, IGLV2-23, IL18RAP, IL2RB, IL7R, IMPA1, IRF1, ISG15, JAML,
KHDC4, KLF6, KLRB1, KLRF1, KLRK1, LAMTOR4, LAP3, LAPTM4A, LBH, LCP1, LDHA, LDHB, LGALS2, LOC100133583, LTA4H, LTB, LUZP6, LY96, LYSMD2, LYZ, MAT2B, MFAP1, MIR1244-3, MNDA, MORC3,
MORF4, MORF4L1, MRFAP1L1, MRPL3, MX1, MX2, MYOM2, NACA, NAGK, NARS1, NBPF14, NBPF15, NDUFA1, NDUFA12, NDUFB5, NDUFS6, NELL2, NKG7, NMI, NPM1, NR3C1, NUCLEOLIN, OAS1, OGFRL1, OSTC,
PAG1, PARK7, PDIA6, PGK1, PIK3AP1, PLAC8, PNRC2, PPA1, PPIB, PPP1CB, PPP1CC, PPT1, PRDX1, PRF1, PRKAR1A, PSMA4, PSMA6, PSMB10, PSMB9, PSMC5, PSME1, PSME2, PTGER4, PTGES3, RAB1A,
RAB5IF, RAB6A, RACK1, RAN, RAP1B, RCAN3, RHOA, RPL11, RPL12, RPL13AP6, RPL17, RPL23A, RPL24, RPL3, RPL34, RPL36AL, RPL4, RPL6, RPL8, RPL9, RPLP0, RPLP0P6, RPLP2, RPS19, RPS2,
RPS24, RPS25, RPS26, RPS3A, RPS5, RPS6, RPS9, RPSA, RSAD2, RSL24D1, RSRP1, S100A4, SACM1L, SCP2, SEC11A, SELENOK, SHISA5, SHLD2, SHOC2, SLA, SLC25A3, SLC38A1, SLC38A2, SLC7A7, SMNDC1,
SNRPD3, SNRPG, SOD1, SPCS2P4, SPOPL, SQOR, SRP54, SRSF2, SSR2, STAT1, STAT4, STK24, SYNE3, TBK1, TENT5C, TERF2IP, TGFBI, TGFBR3, THAP12, TM2D3, TM9SF2, TMED10, TMEM123, TMEM167A, TMEM167B,
TMEM71, TMSB4X, TNFAIP6, TNFAIP8, TNFSF10, TRAM1, TRBC1, TRIM22, TRMT112, TUBA1C, TXNDC5, TYROBP, UBE2L6, UBL5, UFC1, UQCRC2, UQCRFS1, VAMP8, VPS4B, XRN1, YBX1, YTHDF3, YWHAG, YWHAQ, ZCCHC8,
ZNF217, ZNF266, ZNF600, ZRANB2
